Clobetasol propionate_SK-MEL-2
Homo sapiens, Harmonizome dataset Tahoe Therapeutics Tahoe 100M Perturbation Atlas

Clobetasol propionate perturbation in SK-MEL-2 cell line (Tahoe Therapeutics)

Set type: drug perturbation
Association: gene-drug perturbation associations by differential expression of gene following drug perturbation
Measurement: gene expression by RNA-seq

Increased expression (100):
AKAP12, FMN1, IMMP2L, AKAP13, FNDC3B, NLGN1, ZMYND8, LINGO2, OSBPL10, SLC26A2, ABLIM3, IGF2BP2, CD109, TBC1D8, ANKRD28, SERPINE1, ANKRD1, PLAT, PTPRG, GRIK5, ARHGAP26, NAV2, SERPINA3, NRG3, GBE1,
IL6ST, MMAB, CCND3, LPP, CDK6, FKBP5, TBC1D5, FHIT, DST, LDLRAD3, RPGR, TRABD2B, HNRNPA2B1, MYCBP2, ASAP1, GALNT18, HIPK2, SYNE2, USP53, SIPA1L1, RNF144A, LSAMP, SOD2, TENM1, SFPQ,
CDC42BPA, ARMC8, AHNAK, PYGB, LRBA, TANC2, MSN, RAPGEF6, EXOC4, EMP1, CADM1, APOLD1, FBXL17, RAD51B, SOX6, FNDC3A, AGTPBP1, NPAS2, BBS9, HDAC9, DIP2C, CRYBG3, PRELID2, NHSL1, DNAJB6,
ARID1B, ANO4, TRIP12, DPYD, TUSC3, PITPNC1, EIF4G1, CDC42EP3, ZNF608, TMTC1, CPEB2, CRADD, ADAMTS9, SNX30, GAS7, NFE2L1, OTUD7B, MYO1B, MACROD2, RPS6KA2, ECPAS, SUMF1, RNF13, DAAM2, SPAG9

Decreased expression (100):
- VIM (vimentin)
- GAPDH (glyceraldehyde-3-phosphate dehydrogenase)
- SERPINE2 (serpin family E member 2)
- MT2A (metallothionein 2A)
- FN1 (fibronectin 1)
- RPS3 (ribosomal protein S3)
- TMSB10 (thymosin beta 10)
- FTL (ferritin light chain)
- HSPA5 (heat shock protein family A (Hsp70) member 5)
- RPS6 (ribosomal protein S6)
- RPL35A (ribosomal protein L35a)
- EIF1 (eukaryotic translation initiation factor 1)
- RPLP1 (ribosomal protein lateral stalk subunit P1)
- PTMA (prothymosin alpha)
- HSP90B1 (heat shock protein 90 beta family member 1)
- CXCL8 (C-X-C motif chemokine ligand 8)
- NDRG1 (N-myc downstream regulated 1)
- RPL23 (ribosomal protein L23)
- PABPC1 (poly(A) binding protein cytoplasmic 1)
- GOLGA4 (golgin A4)
- RPS8 (ribosomal protein S8)
- PMEL (premelanosome protein)
- RPL34 (ribosomal protein L34)
- ACTG1 (actin gamma 1)
- TPT1 (tumor protein, translationally-controlled 1)
- SQSTM1 (sequestosome 1)
- RACK1 (receptor for activated C kinase 1)
- NAP1L1 (nucleosome assembly protein 1 like 1)
- RPL12 (ribosomal protein L12)
- RPL32 (ribosomal protein L32)
- RPL31 (ribosomal protein L31)
- RPS23 (ribosomal protein S23)
- TPI1 (triosephosphate isomerase 1)
- LOC112694756 (uncharaterized LOC112694756)
- RPL37A (ribosomal protein L37a)
- RPL11 (ribosomal protein L11)
- RPS13 (ribosomal protein S13)
- S100A9 (S100 calcium binding protein A9)
- PGK1 (phosphoglycerate kinase 1)
- PKM (pyruvate kinase M1/2)
- ICAM1 (intercellular adhesion molecule 1)
- RPL36A (ribosomal protein L36a)
- CCND1 (cyclin D1)
- HLA-B (major histocompatibility complex, class I, B)
- RPLP2 (ribosomal protein lateral stalk subunit P2)
- RPS21 (ribosomal protein S21)
- ERO1A (endoplasmic reticulum oxidoreductase 1 alpha)
- VDAC1 (voltage dependent anion channel 1)
- RPS12 (ribosomal protein S12)
- IGFBP3 (insulin like growth factor binding protein 3)
- RPL38 (ribosomal protein L38)
- RPS19 (ribosomal protein S19)
- RPS14 (ribosomal protein S14)
- RPL36 (ribosomal protein L36)
- RBPJ (recombination signal binding protein for immunoglobulin kappa J region)
- NUCKS1 (nuclear casein kinase and cyclin dependent kinase substrate 1)
- RPS16 (ribosomal protein S16)
- MT1X (metallothionein 1X)
- RPL19 (ribosomal protein L19)
- TM4SF1 (transmembrane 4 L six family member 1)
- PPFIA1 (PPFI scaffold protein A1)
- HMGA1 (high mobility group AT-hook 1)
- RPS24 (ribosomal protein S24)
- SREBF2 (sterol regulatory element binding transcription factor 2)
- DCBLD2 (discoidin, CUB and LCCL domain containing 2)
- ARL6IP1 (ARL6 interacting reticulophagy regulator 1)
- RPS27A (ribosomal protein S27a)
- B2M (beta-2-microglobulin)
- RPL5 (ribosomal protein L5)
- RPL27 (ribosomal protein L27)
- NPM1 (nucleophosmin 1)
- EEF2 (eukaryotic translation elongation factor 2)
- WSB1 (WD repeat and SOCS box containing 1)
- RPS29 (ribosomal protein S29)
- CD44 (CD44 molecule (IN blood group))
- MAP1LC3B (microtubule associated protein 1 light chain 3 beta)
- LDHA (lactate dehydrogenase A)
- RPS4X (ribosomal protein S4 X-linked)
- ENO1 (enolase 1)
- S100A6 (S100 calcium binding protein A6)
- RPL28 (ribosomal protein L28)
- GNAS (GNAS complex locus)
- RPS5 (ribosomal protein S5)
- RPL8 (ribosomal protein L8)
- YWHAB (tyrosine 3-monooxygenase/tryptophan 5-monooxygenase activation protein beta)
- ERC2 (ELKS/RAB6-interacting/CAST family member 2)
- SLC39A11 (solute carrier family 39 member 11)
- RABGEF1 (RAB guanine nucleotide exchange factor 1)
- CSNK1E (casein kinase 1 epsilon)
- RPS20 (ribosomal protein S20)
- RPS27 (ribosomal protein S27)
- RPL9 (ribosomal protein L9)
- TAX1BP1 (Tax1 binding protein 1)
- KMT2E (lysine methyltransferase 2E (inactive))
- ENO2 (enolase 2)
- IFI6 (interferon alpha inducible protein 6)
- RPLP0 (ribosomal protein lateral stalk subunit P0)
- RPL13A (ribosomal protein L13a)
- IER3 (immediate early response 3)
- S100A10 (S100 calcium binding protein A10)
